Organism: Homo sapiens
Source: Harmonizome dataset Tahoe Therapeutics Tahoe 100M Perturbation Atlas
Set type: drug perturbation
Association: gene-drug perturbation associations by differential expression of gene following drug perturbation
Measurement: gene expression by RNA-seq

Increased expression (100):
TPM3, EEF2, HSP90AB1, ERO1A, RPL3, RPS4Y1, MCL1, AKAP12, POTEF, DYNC1H1, ERRFI1, SAMD4A, UBASH3B, KTN1, PKM, ACTN1, EGFR, FLNA, HSPA8, TOP2A, PPP3CA, PYGL, MYH9, FMNL2, MSN,
SPTBN1, PCBP2, CALR, CYP24A1, PDIA3, TAF15, HSP90AA1, TPM4, BASP1, SRRM2, IGFBP3, APLP2, RPL4, GPRC5A, HYOU1, CMIP, PFKP, P4HB, CALU, VCL, PLS3, SFTPA2, HNRNPA2B1, HDGF, ENO1,
PLOD2, XRCC5, HSP90B1, UBAP2L, MLLT10, STAT3, APP, ACTR3, SMAD3, FLNB, EEF1A1, IL6, NPM1, IQGAP1, NCEH1, CSDE1, CASC3, PDIA6, FNDC3B, DNAJC5, MAP4K4, NUMA1, IBTK, ITCH, STC1,
NQO1, DOCK5, NEBL, FTH1, LDHA, HIVEP2, AGAP1, ARHGEF12, TAGLN2, SOD2, LAPTM4A, SMARCC1, SNRNP200, GOLGA4, EIF4G1, NPC1, BNIP3L, CRIM1, LANCL1, COPA, SIPA1L1, IQGAP3, PPP1R15A, LPP, HMGA1

Decreased expression (100):
- TMSB10 (thymosin beta 10)
- GAPDH (glyceraldehyde-3-phosphate dehydrogenase)
- TFPI2 (tissue factor pathway inhibitor 2)
- FTL (ferritin light chain)
- RPL19 (ribosomal protein L19)
- RPLP1 (ribosomal protein lateral stalk subunit P1)
- HSPA5 (heat shock protein family A (Hsp70) member 5)
- GRAMD1B (GRAM domain containing 1B)
- ACTG1 (actin gamma 1)
- SLC38A2 (solute carrier family 38 member 2)
- ARIH1 (ariadne RBR E3 ubiquitin protein ligase 1)
- RPS8 (ribosomal protein S8)
- SLC7A11 (solute carrier family 7 member 11)
- CYP1B1 (cytochrome P450 family 1 subfamily B member 1)
- BHLHE40 (basic helix-loop-helix family member e40)
- RPL36 (ribosomal protein L36)
- MT2A (metallothionein 2A)
- TPT1 (tumor protein, translationally-controlled 1)
- RPL35A (ribosomal protein L35a)
- NRG1 (neuregulin 1)
- RASAL2 (RAS protein activator like 2)
- IER3 (immediate early response 3)
- HDAC9 (histone deacetylase 9)
- EIF1 (eukaryotic translation initiation factor 1)
- THSD4 (thrombospondin type 1 domain containing 4)
- NEGR1 (neuronal growth regulator 1)
- RPS12 (ribosomal protein S12)
- HMGB1 (high mobility group box 1)
- SPIDR (scaffold protein involved in DNA repair)
- ZNF804A (zinc finger protein 804A)
- RPS19 (ribosomal protein S19)
- SEMA3A (semaphorin 3A)
- USP3 (ubiquitin specific peptidase 3)
- OSMR (oncostatin M receptor)
- RPLP2 (ribosomal protein lateral stalk subunit P2)
- BICC1 (BicC family RNA binding protein 1)
- RPS21 (ribosomal protein S21)
- MKLN1 (muskelin 1)
- AK1 (adenylate kinase 1)
- MTHFD2L (methylenetetrahydrofolate dehydrogenase (NADP+ dependent) 2 like)
- S100A6 (S100 calcium binding protein A6)
- MIPOL1 (mirror-image polydactyly 1)
- PSMC6 (proteasome 26S subunit, ATPase 6)
- ATP5F1E (ATP synthase F1 subunit epsilon)
- RPL31 (ribosomal protein L31)
- RPL17-C18orf32 (RPL17-C18orf32 readthrough)
- KLF6 (KLF transcription factor 6)
- GULP1 (GULP PTB domain containing engulfment adaptor 1)
- MAML3 (mastermind like transcriptional coactivator 3)
- RPS20 (ribosomal protein S20)
- PHF3 (PHD finger protein 3)
- SLC38A1 (solute carrier family 38 member 1)
- AGO2 (argonaute RISC catalytic component 2)
- NPR2 (natriuretic peptide receptor 2)
- YBX3 (Y-box binding protein 3)
- SVIL (supervillin)
- RPS29 (ribosomal protein S29)
- ANKRD28 (ankyrin repeat domain 28)
- GPHN (gephyrin)
- RIMS2 (regulating synaptic membrane exocytosis 2)
- EFNA5 (ephrin A5)
- RPS16 (ribosomal protein S16)
- SMAD2 (SMAD family member 2)
- SEMA3C (semaphorin 3C)
- RPS6 (ribosomal protein S6)
- PRKN (parkin RBR E3 ubiquitin protein ligase)
- RPLP0 (ribosomal protein lateral stalk subunit P0)
- ROBO2 (roundabout guidance receptor 2)
- DSCAM (DS cell adhesion molecule)
- DTNB (dystrobrevin beta)
- RAD21 (RAD21 cohesin complex component)
- RSPO3 (R-spondin 3)
- PTK2 (protein tyrosine kinase 2)
- RPL9 (ribosomal protein L9)
- DENND4A (DENN domain containing 4A)
- RPL26 (ribosomal protein L26)
- WTAP (WT1 associated protein)
- MAP1LC3B (microtubule associated protein 1 light chain 3 beta)
- CTNNB1 (catenin beta 1)
- NAALADL2 (N-acetylated alpha-linked acidic dipeptidase like 2)
- FBXO11 (F-box protein 11)
- NAP1L1 (nucleosome assembly protein 1 like 1)
- RAB7A (RAB7A, member RAS oncogene family)
- RTN4 (reticulon 4)
- ABL2 (ABL proto-oncogene 2, non-receptor tyrosine kinase)
- CHN1 (chimerin 1)
- NABP1 (nucleic acid binding protein 1)
- DDX5 (DEAD-box helicase 5)
- EIF4G3 (eukaryotic translation initiation factor 4 gamma 3)
- SMURF2 (SMAD specific E3 ubiquitin protein ligase 2)
- TDP2 (tyrosyl-DNA phosphodiesterase 2)
- RPL37A (ribosomal protein L37a)
- RPL34 (ribosomal protein L34)
- PDE4D (phosphodiesterase 4D)
- ZFAND6 (zinc finger AN1-type containing 6)
- CSE1L (chromosome segregation 1 like)
- ITFG1 (integrin alpha FG-GAP repeat containing 1)
- RPS23 (ribosomal protein S23)
- ZFAND3 (zinc finger AN1-type containing 3)
- DOCK3 (dedicator of cytokinesis 3)

Gene list: Imiquimod (hydrochloride)_NCI-H2030
Imiquimod (hydrochloride) perturbation in NCI-H2030 cell line (Tahoe Therapeutics)
